Organism: Homo sapiens
Source: Harmonizome dataset Tahoe Therapeutics Tahoe 100M Perturbation Atlas
Set type: drug perturbation
Association: gene-drug perturbation associations by differential expression of gene following drug perturbation
Measurement: gene expression by RNA-seq

Increased expression (100):
TLE4 VCL FMN1 MEIS2 LSAMP RNF213 PLPP1 SYT1 TCF7L2 TPST1 PTPRK DST NCAM2 ZSWIM6 BPTF LGR5 STAT1 THBS1 RIGI SOS1 INTS6 PRKCA STAT3 SLITRK6 LPIN1
HSP90AB1 NFAT5 AUTS2 ITGA1 ADAMTS9 VMP1 MYO6 SPTBN1 TMTC2 SEPTIN9 AOPEP HNRNPA2B1 TPM1 APLP2 MBD5 NR4A3 RUNX1T1 GLCCI1 NPAS2 AHNAK LRBA AEBP2 PLCB1 RALYL ATXN1
SYNPO2 FERMT2 ARID4B FAM107B MRTFA GLI3 PTPRD CDH10 PRKAR1A PDE10A HOMER1 EXOC4 UNC5C PDLIM5 APP ADGRB3 EIF2AK2 PTPN13 TRIB2 FOXP1 DKK2 STK38L PDE3A NFE2L1 SPAG9
PCBP2 CTNND1 KDM4C SDK1 SPTAN1 KLF7 FNDC3A HSPA8 PARP14 BCAS3 HUWE1 GRK5 DYNC1H1 MBTD1 MYO1E EEF1A1 LPP MBNL1 IFI16 ANTXR2 NRIP1 MYH9 ANKS1B HMBOX1 PMP22

Decreased expression (100):
IGF2, DDX1, VIM, COL1A1, PTMA, RPL35A, TMSB10, RPL23, RPS6, ACTG1, GAPDH, TPT1, RPS19, RPS3, RPL31, FTL, IGFBP5, HSPA5, RPL37A, RPL34, NRG1, NUCKS1, RPL7A, HIP1, HMGA2,
RPL32, IGFBP3, IER3, RPS14, RPTOR, RPS24, NALF1, CBX3, B3GALT1, RPS17, RPS23, CDH13, SCG2, PLEKHA5, RPLP1, GPC6, RPS5, S100A6, DCAF7, CEMIP, RPL38, NAP1L1, RPS29, MAML2, NDRG1,
CRH, COL18A1, DTNA, EIF1, RPS12, POTEF, GOLGA4, RPS27A, RPLP2, ERRFI1, PFN1, RPL5, MEF2A, PDE4D, RPS25, RHOBTB3, RPS21, TOMM20, SMARCC1, PITPNC1, CCND1, SLC25A37, SPARC, PRRC2C, PKM,
RPS16, CA12, DSTN, RPL26, ACBD3, GBE1, BCAT1, RPS15, NREP, RPL10A, XPR1, ENO2, MARCKS, RPS10, RPL36A, PDIA6, RAI14, WDR45B, FNDC3B, PDIA3, RPLP0, RHOA, UQCRB, EIF4A1, AKAP12

Gene list: Alpelisib_CHP-212
Alpelisib perturbation in CHP-212 cell line (Tahoe Therapeutics)
